BA-77-NI61_10uM
Homo sapiens, Harmonizome dataset NIBR DRUG-seq U2OS MoA Box Gene Expression Profiles

Dose=10uM, [6-(2-Chloro-4-methylphenyl)-3-morpholin-4-ylimidazo[1,2-a]pyridin-7-yl]methanamine (Novartis, 24849601)

Link: https://pubchem.ncbi.nlm.nih.gov/compound/24849601
Set type: drug perturbation
Association: gene-drug perturbation associations by differential expression of gene following drug perturbation
Measurement: gene expression by RNA-seq

Increased expression (6):
- NCAPD2 (non-SMC condensin I complex subunit D2)
- SPATC1L (spermatogenesis and centriole associated 1 like)
- EIF3I (eukaryotic translation initiation factor 3 subunit I)
- RPS18 (ribosomal protein S18)
- M6PR (mannose-6-phosphate receptor, cation dependent)
- SERP1 (stress associated endoplasmic reticulum protein 1)

Decreased expression (1):
- GAA (alpha glucosidase)
